# STK3 knockdown 96h HEPG2

Organism: Homo sapiens
Source: Enrichr library L1000 Kinase and GPCR Perturbations
Set type: genes differentially expressed after knockdown, knockout, mutation or overexpression of the named gene
Resource: https://clue.io/

Up-regulated or higher (300):
ONECUT1, ROCK1, PDE6B, CTNNA1, HS3ST1, GDNF, NAB2, LOC100130331, NKX2-5, H3-4, SCAND2P, PSG2, SNCA, ELL, FBXO38, IFNW1, SART3, HOXD9, APC2, NEU2, UBE3A, SEC24B, GRK1, STX6, DEPDC5,
ZSCAN26, P2RX3, PHF2, LARP7, MED6, RORB, NEUROG3, SMUG1, TTPA, MTMR10, LCOR, ARFGEF2, NRDE2, HECW1, OR3A2, EFCAB6, FEZF2, CRLF2, LRRC41, PCDHB17P, FSCN2, GPR31, PIWIL2, IKBKB, FSTL4,
DUSP11, SNTB2, GABPB1, BMP3, SMC5, JPH2, KIAA1614, DOHH, AVPR1A, NUP160, OSGIN2, NR2C2, ZCCHC4, CDKL1, MRPL2, RHEB, KIF17, YIPF4, TULP1, TRO, HOXA6, MOCS3, FAM204A, TBXT, SLC19A4P,
PTPRJ, KLHL1, PPP2R5A, ELP6, C22orf31, ABO, CRYGC, BTN2A1, NHERF4, ZC3H15, YY2, ACVR1B, SAA3P, SP100, IFT56, EMSY, MOB1A, FSHB, VPS45, OSBPL2, ABCB11, CCNH, MAGI2, SMG6, ADGRV1,
REL, HERC3, AGO4, PRO2012, ESS2, IFT54, HSPA12A, PPP4R2, VCPIP1, GPATCH2L, FLJ20712, GNAT2, ZNF701, CRHR1, ZNF7, PTCH2, CENPQ, MAU2, PRAMEF10, ZSCAN2, PSMD5, IFNA6, MYO5A, ATXN3, SRF,
TRPV5, NR5A1, CD226, PAPPA2, MEAK7, PRDM10, IL25, APAF1, KIAA0319, CABP2, ZNF614, LPCAT3, DYNC2I1, EPB41, MINDY2, GPR45, RARS2, KHDC4, NAALAD2, MAGIX, LRRN2, MGAT5, PAK1, PLS1, IRAK4,
MATR3, DCAF8, ZNF473, KTN1, PDS5A, SLC2A4, FLJ13224, ZNF79, XRCC1, ATP6V1C1, TBC1D29P, ZBTB44, GHSR, TAOK3, FBXW10B, NCBP1, ZNF821, ZNF141, ZNF34, MASP2, AMBRA1, ZNF224, BCL2L10, PRKAG2, DHX35,
KIT, KCNC4, STYK1, PRCC, MED17, UBE2B, ZNF460, SP2, FRYL, PDE12, KIAA0232, STMN3, CNTNAP3B, DOCK5, GNAI3, AFG2B, BTBD7, KIF2A, DIAPH2-AS1, CLBA1, KLHL18, KCNV1, SLC49A3, IZUMO4, CEP250,
SLC13A2, LRRC40, TRMT2A, PHF8, DAGLA, TLX2, NPPA, KCNA10, AHCYL2, CACNA1G, RBM48, NPC1, GNAT1, CUL3, N4BP2L2-IT2, RGS12, CDK20, RSF1, MTNR1B, SPIN2A, ZNF225, HCN4, PRX, COPS2, PTPN1,
LOC389906, NIPBL, TARS2, GCM2, FOXC2, DRICH1, VPS41, PAFAH1B1, FCAR, DFFA, CEP135, DNAJC17, GIT2, RBPJL, RMC1, POLD3, ZBTB7A, FOXP3, CDX4, TBX6, PTPN22, CR1, CYP2R1, GJA9, EFNA5,
RFC1, KIF25, NF1, GCM1, PDGFB, ARVCF, KIR3DX1, NFS1, HSPA9, ADRA2B, RANBP3, TBC1D30, MTFR1, STXBP5L, IRGQ, TULP2, HLA-DRB6, NFE2L2, SP3P, RPS14, DDX49, LOC100130741, CHRNB4, ERICH1, TEX11,
MOCS1, GH2, BAZ2A, MAML3, PHF3, IRS4, BCL2, ADCYAP1R1, ARPIN, DHX15, DBF4B, APEX2, PSG11, PDX1, ARHGEF15, NFKB2, FGF8, LOC729164, PHIP, PIK3R4, CDK13, SNCG, GTPBP1, STK3, PHTF1

Down-regulated or lower (300):
AARS1 ABHD14A ACBD3 ACSBG1 ADAMTS13 ADGRB2 ADGRE3 ADISSP AGPAT1 AKAP1 ALG3 ALLC ANK1 AP4S1 AP5S1 AP5Z1 APEH APEX1 APTX ARIH2 ARK2N ARMC8 ASIC4 ATP13A1 ATP13A2
ATP1B4 ATP6V0A1 ATRAID ATXN2L B4GALT7 BET1L BRD7P3 BRPF1 BTD BTN2A3P C1orf159 C1orf50 CACNA1S CACNG1 CAD CAMKMT CASZ1 CBX8 CCDC57 CCDC82 CCHCR1 CDCA8 CEBPB CEP85 CEP97
CFAP70 CFL1 CGGBP1 CHMP4A CHRD CHST8 COASY COLQ CORT CPLX2 CYB561D2 CZIB DAG1 DCAF7 DCTN1 DENND4B DES DMAC2L DNAJB12 DPH5 DPYSL2 DRG2 DUSP13B DXO EFCAB11
EHMT2 ELL2 EMC1 ENTPD2 ERBB2 ERBB3 EVI5 EXD3 EXOSC7 FAM149B1 FAM174C FBXL8 FGF17 FHIP2B FOXRED2 FXN GABRG3 GATD3 GNAO1 GPRIN2 GRK2 GRK6 GTF3C2 GTSE1 H4C13
HDAC6 HEMK1 HERC2P3 HES2 HEXA HLCS HNF1A HNRNPU HS3ST3B1 HSPB1 HTR1D HTR6 HYAL3 ICA1 IGF2R IKBKG IL17RC INKA2 JMJD7 JPT2 KAT8 KCNA3 KDELR2 KDM4A KIAA0586
KIF1C KIF24 KREMEN2 LAMA1 LARGE1 LARP4B LBX1 LCAT LFNG LINC00474 LMAN2 LOC100129250 LOC100287590 LOC100506469 LOC100507284 LOC644450 LRCH4 LRIT1 LRRC20 LRRC36 LRRC75B LSM2 MAN2B1 MAP2K2 MAP4
MAPK1IP1L MCM3AP MCM3AP-AS1 METTL13 MGAT1 MIR600HG MROH9 MRPL57 MRTFA MTA2 MTG1 MUTYH MYH15 MYLK3 MYOG NAA80 NAGLU NDUFA9 NDUFAF3 NENF NIPSNAP1 NOP56 NPTX2 NUDT18 NUDT7
OAZ3 OXLD1 P3H3 PACS2 PBRM1 PCMT1 PCNA PELP1 PIGO PIN1P1 PKMYT1 PLEKHM2 PLSCR3 POLH POLR2A PPP1R11 PPP1R7 PRDM16 PRKAR1B PRMT2 PSMB5 PYCR1 RAB3D RAD51B RAD54L2
RAN RBMX2 RECQL5 REEP4 RER1 RHOD RMND5B RNF123 RPL13A RPL19 RPL21 RPL23A RPL27 RPL29 RPL37 RPL39 RPL3L RPL41 RPL7 RPLP0 RPLP1 RPS12 RPS13 RPS19 RPS23
RPS27 RPS29 RPS3A RPS9 RPSA RRP1B RWDD2B SAMD4A SCAMP2 SCN1B SDF4 SEC23IP SEL1L SEMA4G SFT2D2 SGCA SH3BP1 SLC19A1 SLC1A6 SLC2A11 SLC35F6 SLC5A4 SMARCC1 SMYD5 SNRPC
SOX12 SPEF1 STARD5 STMN1 STRN SZT2 TADA3 TAFAZZIN TAPBP TBL1Y TCL6 TCOF1 TCP10L3 TEX261 TFDP1 THTPA TIMM8A TINF2 TLL2 TMED1 TMEM121 TMEM134 TMEM214 TMEM94 TMSB10
TNK2 TNKS TNP1 TPGS2 TPT1 TRADD TROAP TXNL4A TYRO3 UBE2D4 UCN UPK3A UQCR10 URB1 URI1 USP22 VARS1 VPS13D WDR55 XYLB YIPF2 ZBTB40 ZDHHC24 ZMYM5 ZNF280A
